Set: SHISA3
Species: Homo sapiens
Database: Harmonizome dataset CM4AI KOLF21J CRISPRi Gene Perturbation Atlas
Description: shisa family member 3 (NCBI Entrez Gene Database, 152573)
Set type: gene perturbation
Association: gene-gene perturbation associations by differential expression of gene A following perturbation of gene B
Measurement: gene expression by RNA-seq

Increased expression (250):
TMPRSS11A, NXPH3, MGAM2, TM4SF1, ZDHHC8, UNC13C, TM4SF20, NME4, UCP1, OR2J3, PTH2, PAX7, CABP4, CYP2A13, CD1D, RNF17, TNFRSF13B, LRRD1, CHRND, WDR87, COLEC10, MS4A4A, SCG2, KNG1, SLC46A2,
LRRTM2, SLC22A13, CACNA1F, EPHX4, PCDHB6, NPIPA7, WWC1, B3GNT8, BFSP2, VSX1, CORO6, LGALS9, SULT6B1, SPN, HMX3, LGI1, SOWAHB, OCSTAMP, FETUB, C6orf58, HSD3B7, TCHHL1, SLC30A4, C19orf67, MYOM2,
SLC9C2, BRINP3, C1orf141, OR2AJ1, TNFSF4, PNMA6F, PROP1, MGAM, RHCG, TBC1D3L, APOBEC3A, TRIM31, PROZ, MYL10, TSPAN1, OR51M1, IMPG1, YPEL4, SQOR, MYOCOS, NOTCH2NLB, LOC122526780, SMIM31, MINDY4B, GLYATL1B,
H2BW1, CATSPERZ, BNIP5, MSANTD5, CBLIF, SMIM38, UGT2B7, HTR3C, HTR3E, RPL19, STYK1, C10orf67, SCN10A, ZBTB16, IRF8, SCRG1, GMEB1, FPR1, TBX20, WEE2, TPTE, HSPB6, RASAL3, ARL14EPL, GATA1,
KL, OSTN, LTA, WBP11, LRRC71, DNAL4, FAM131C, CCR9, PIWIL1, SIX1, THEMIS, MAGEB17, HPX, TMEM204, PKDREJ, PAGE4, POU2AF1, TLR10, ENTPD3, DRD3, PPP1R14B, FAM135B, TBC1D10C, XK, FBXO39,
ZNF366, PALMD, NOG, CST7, TMEM161B, GPR12, HSD17B13, MAMDC4, AQP9, ZNF843, KLK4, ASTL, REG1A, PLAC8L1, LRRN4, TTC24, C22orf31, ZNF831, SRD5A2, FCER1G, OR52N1, CHST8, C11orf42, GPR149, ZC3H11D,
LY96, ITGB7, KCNA5, OTOP2, GPR61, UBXN10, CD28, LYPD5, INSL3, PAGR1, HCAR1, DNAJC22, FADS6, ACTR3C, MMP3, IL33, DHRS9, HHIPL2, KIF26A, SOST, CACNA2D4, CD22, RNF222, CD101, OR56B4,
APRT, CHAD, AMER3, SCN3A, PRR29, PDGFRA, RXRG, STAP1, CHTF8, DDX53, IFNK, PCDHGA11, ELMOD1, EIF3E, NUTM2A, ANKRD33, FAM81B, ANGPTL6, GALNT5, C2orf81, PRELID3B, ZNF441, PRDM7, USP11, PRB2,
SPINK1, TUBA4B, PRKAR1A, SYNPO2L, VEGFB, SPEF2, CHCT1, TSLIG1, CCDC107, CRYGN, CD72, ACO2, RBM12B, TRIOBP, IFFO2, ADAT3, ZNF892, FNDC7, ITGA1, TTC7A, SHLD1, MGST2, IP6K1, RGS7BP, WDR7,
RHOT2, ALG1, CACNA1B, ZNF497, FUBP3, RFX4, CIB2, HS6ST2, RPA3, TOR3A, AGPAT3, LARP6, CTCFL, NMT1, SPDYE12, SLC39A10, PRR14, SLX9, FSTL5, PCTP, HINT1, SCD, ATG101, NFATC3, ABRAXAS2

Decreased expression (117):
- SPMIP3 (sperm microtubule inner protein 3)
- PERP (p53 apoptosis effector related to PMP22)
- PTK6 (protein tyrosine kinase 6)
- IL6R (interleukin 6 receptor)
- MMP28 (matrix metallopeptidase 28)
- MPL (MPL proto-oncogene, thrombopoietin receptor)
- HARBI1 (harbinger transposase derived 1)
- C12orf42 (chromosome 12 open reading frame 42)
- LTBR (lymphotoxin beta receptor)
- ZNF487 (zinc finger protein 487)
- HMGA2 (high mobility group AT-hook 2)
- PSTPIP1 (proline-serine-threonine phosphatase interacting protein 1)
- ZNF396 (zinc finger protein 396)
- TMEM81 (transmembrane protein 81)
- GABRG1 (gamma-aminobutyric acid type A receptor subunit gamma1)
- CLCNKB (chloride voltage-gated channel Kb)
- LONP1 (lon peptidase 1, mitochondrial)
- NALCN (sodium leak channel, non-selective)
- MFAP4 (microfibril associated protein 4)
- DNAI7 (dynein axonemal intermediate chain 7)
- TPP2 (tripeptidyl peptidase 2)
- MYB (MYB proto-oncogene, transcription factor)
- STARD6 (StAR related lipid transfer domain containing 6)
- ADI1 (acireductone dioxygenase 1)
- C1QTNF1 (C1q and TNF related 1)
- ULBP3 (UL16 binding protein 3)
- CTBS (chitobiase)
- ELAVL3 (ELAV like RNA binding protein 3)
- PIGZ (phosphatidylinositol glycan anchor biosynthesis class Z (Gwada blood group))
- CFHR3 (complement factor H related 3)
- SLC26A9 (solute carrier family 26 member 9)
- SLC46A3 (solute carrier family 46 member 3)
- SPAM1 (sperm adhesion molecule 1)
- NXPH4 (neurexophilin 4)
- NOXO1 (NADPH oxidase organizer 1)
- SFN (stratifin)
- ECE2 (endothelin converting enzyme 2)
- SCML2 (Scm polycomb group protein like 2)
- KLF4 (KLF transcription factor 4)
- UGT8 (UDP glycosyltransferase 8)
- BRDT (bromodomain testis associated)
- COL28A1 (collagen type XXVIII alpha 1 chain)
- CTBP2 (C-terminal binding protein 2)
- WNT3 (Wnt family member 3)
- CFAP126 (cilia and flagella associated protein 126)
- GRIN3B (glutamate ionotropic receptor NMDA type subunit 3B)
- FGR (FGR proto-oncogene, Src family tyrosine kinase)
- RLF (RLF zinc finger)
- VSTM1 (V-set and transmembrane domain containing 1)
- FAM111A (FAM111 trypsin like peptidase A)
- RELT (RELT TNF receptor)
- MSMP (microseminoprotein, prostate associated)
- GP1BA (glycoprotein Ib platelet subunit alpha)
- SCX (scleraxis bHLH transcription factor)
- MTFR1 (mitochondrial fission regulator 1)
- PMFBP1 (polyamine modulated factor 1 binding protein 1)
- CHD7 (chromodomain helicase DNA binding protein 7)
- EID2B (EP300 interacting inhibitor of differentiation 2B)
- RECQL5 (RecQ like helicase 5)
- RBL1 (RB transcriptional corepressor like 1)
- COLGALT1 (collagen beta(1-O)galactosyltransferase 1)
- ANKAR (ankyrin and armadillo repeat containing)
- ONECUT1 (one cut homeobox 1)
- GCNT1 (glucosaminyl (N-acetyl) transferase 1)
- BLM (BLM RecQ like helicase)
- SMPD2 (sphingomyelin phosphodiesterase 2)
- ISCU (iron-sulfur cluster assembly enzyme)
- HSF1 (heat shock transcription factor 1)
- MBLAC2 (metallo-beta-lactamase domain containing 2)
- TTC28 (tetratricopeptide repeat domain 28)
- EFCAB6 (EF-hand calcium binding domain 6)
- CCDC85C (coiled-coil domain containing 85C)
- PLXNA3 (plexin A3)
- NRIP2 (nuclear receptor interacting protein 2)
- ABCC3 (ATP binding cassette subfamily C member 3)
- TBC1D2B (TBC1 domain family member 2B)
- TRIM36 (tripartite motif containing 36)
- CCND2 (cyclin D2)
- B4GALT3 (beta-1,4-galactosyltransferase 3)
- KITLG (KIT ligand)
- ZNF296 (zinc finger protein 296)
- MTERF2 (mitochondrial transcription termination factor 2)
- APBB3 (amyloid beta precursor protein binding family B member 3)
- ZNG1E (Zn regulated GTPase metalloprotein activator 1E)
- EBPL (EBP like)
- PCBP1 (poly(rC) binding protein 1)
- PSD3 (pleckstrin and Sec7 domain containing 3)
- SUCO (SUN domain containing ossification factor)
- SLC1A4 (solute carrier family 1 member 4)
- GABRP (gamma-aminobutyric acid type A receptor subunit pi)
- TRPC4 (transient receptor potential cation channel subfamily C member 4)
- TGFB1I1 (transforming growth factor beta 1 induced transcript 1)
- GRTP1 (growth hormone regulated TBC protein 1)
- NAV1 (neuron navigator 1)
- SWI5 (SWI5 homologous recombination repair protein)
- ZNF746 (zinc finger protein 746)
- CTDNEP1 (CTD nuclear envelope phosphatase 1)
- PDE5A (phosphodiesterase 5A)
- GLS2 (glutaminase 2)
- ANKRD13A (ankyrin repeat domain 13A)
- ZNF37A (zinc finger protein 37A)
- LIPG (lipase G, endothelial type)
- SIK1 (salt inducible kinase 1)
- NOC2L (NOC2 like nucleolar associated transcriptional repressor)
- TMEM41B (transmembrane protein 41B)
- GOLGA2 (golgin A2)
- SREK1 (splicing regulatory glutamic acid and lysine rich protein 1)
- ADAR (adenosine deaminase RNA specific)
- ANKRD26 (ankyrin repeat domain 26)
- PIP5K1B (phosphatidylinositol-4-phosphate 5-kinase type 1 beta)
- AFTPH (aftiphilin)
- NUP133 (nucleoporin 133)
- TK2 (thymidine kinase 2)
- CPAP (centrosome assembly and centriole elongation protein)
- PRRT3 (proline rich transmembrane protein 3)
- RDH5 (retinol dehydrogenase 5)
- IL7 (interleukin 7)
